CPC008 HT29 6H-kuc104495 kuc104495n-10.0
Homo sapiens, Enrichr library LINCS L1000 Chem Pert

Set type: genes differentially expressed after treatment with a drug or compound
Resource: https://clue.io/

Up-regulated or higher (68):
ADCY9, ADH5, AHCYL2, ALB, ANGPT2, APOA1, APOBEC3A, APOBEC3B, AQP4, ARHGAP33, ART3, ASGR2, ATN1, BBS4, C11orf71, CAPN9, CAPZA2, CARMIL1, CCDC59, CCDC91, CCND2, CD44, CDH6, CHRNA3, CNOT3,
CNOT8, COLGALT2, CPSF7, CYP1A2, DCAF11, DECR2, DICER1, DNAH6, DOCK6, EID1, EIF4B, EPS8L2, GTF2E2, HLF, HSPH1, IER3IP1, IFI44L, IFT81, IGHM, INF2, ING1, ITGA2B, ITIH4, KRT4, LILRB3,
MICOS10P1, MOG, NOL3, NR2E3, OLFML2B, PHC1, PLXNB2, PRCP, PRDM2, SPAG7, TCF12, TEDC2, TG, TGFB2, TP53AIP1, WSB1, ZNF512B, ZNF821

Down-regulated or lower (105):
HTATSF1 CTRL CACNA1I FAM13A CASKIN2 APPBP2 ADAM23 DCAF8 JMJD6 STAT1 RHOV HROB DR1 GABRA4 FFAR2 ANGPTL2 GJB1 LIPA ABCA6 AMDHD2 GATA3 DYNC1I1 CHRNG ABCA4 HSF1
SLC30A3 CACNA2D1 DMAC2L HEG1 ALDH3B2 LHX1 EED CYLD GPX7 DTNA DENND5B NPRL2 DCP1A CBFB ARHGAP32 STAT5B JPT2 ANO2 DNAJA3 KLHL21 CEP83 CTSD CALM1 BIN1 NUSAP1
GGTLC2 AUH CCDC33 LSM14A MYO10 HSD17B11 CALML5 GAD1 EIF2B1 MAP2K5 CACNB3 ARID3B FFAR3 EGFR CASP3 COMMD4 CHRNA5 USP14 APOOL ICAM1 CCDC40 BMP15 SOX11 ITGB3BP PRPF31
SKIC2 PSMD10 PRR15L CHIC2 HOXD10 PPP1R14B PSMD2 ARHGAP25 LAGE3 PCM1 NUP93 ABCA5 AGXT ASPHD1 JADE2 MAP3K4 PLSCR3 ATXN7L1 GPD2 HAVCR1 ESR1 CRIM1 EVL ICAM3 MNAT1
FTCD FKBP4 CHI3L1 SGCB ALX3
